AE-19-BK71_10uM
Homo sapiens, Harmonizome dataset NIBR DRUG-seq U2OS MoA Box Gene Expression Profiles

Dose=10uM, Hoe 33342, BCL2L1 gene inhibitor targeting BCL2L1 (Novartis, 1464)

Link: https://pubchem.ncbi.nlm.nih.gov/compound/1464
Set type: drug perturbation
Association: gene-drug perturbation associations by differential expression of gene following drug perturbation
Measurement: gene expression by RNA-seq

Increased expression (559):
KRTAP3-2, SAA4, MCEMP1, PHLDA2, SERPINB2, C5AR2, KRT6A, TIMP1, NR1H4, PLAUR, MT2A, MC5R, ATP6V0B, GAST, GCNA, IL11, BLVRB, NDRG1, AVPI1, LY6K, POLR2F, PRR20G, DHRS2, LCE1C, TMEM190,
IER3, PRR9, SOWAHC, ZNF582, CDPF1, KRT18, TMEM158, FRG2, DNAH3, CRABP2, AREG, TRPV2, CCN2, ZNF593, NDUFB9, GDF15, LCE1B, IFI30, EPHA2, TEX29, GALR2, S100A6, PPY, FOSB, SPINK1,
SOX17, GPANK1, BCL2A1, GSTP1, MMP1, POP7, INHBA, SQSTM1, PLAU, ZNRD2, MIMS1, ERICH1, SDF2L1, ASB1, SCAMP3, FXYD2, AUP1, NOP16, C11orf24, DUSP5, ADRM1, RPS2, MAFF, CKB, FOSL1,
SCG5, GADD45GIP1, TRIB1, HBA1, LAPTM5, ARHGAP25, SLC52A2, RAD51C, BIK, TGM2, S100P, TSTD1, CCND3, SNRPD2, TTC9B, EMC3, DVL1, EGR4, TMEM151B, SLC3A2, ANTXR2, LGALS7B, EFCAB6, GJB3, EXOSC4,
CDIPT, PTPRH, PSMG3, DUSP2, RHOF, FBL, WBP2, ATG101, CYP1A1, EIF3D, SLC25A4, COQ8A, NTMT1, ARL4C, RPLP1, PNPLA2, LRP10, EIF4A3, MYL12A, LGALS14, FGF1, TKTL1, LPXN, ZNHIT1, CSNK1E,
RPS19BP1, FOXD1, CHST2, DISP3, COTL1, NQO1, SEMA7A, ERCC1, MEA1, C1orf116, GRN, EHD1, POLR2L, TXNDC17, SNU13, SLC1A5, ETV7, CAMK2N1, MPP4, PGF, TM4SF19, GSTO1, OCEL1, TMEM208, DMKN,
SERTAD1, PTHLH, CLTB, C1orf50, VCX2, SIX2, BOP1, NATD1, SPHK1, CD55, NGFR, FOS, NIPAL3, COX6B1, HLA-E, PLK3, DISC1, BOLA2B, IMP4, PQBP1, MDGA1, HMOX2, FBXO32, CYSRT1, SNX8,
KATNB1, CTPS1, ZMAT4, SPRR2D, TXNL4A, FRG2C, COL17A1, EXOSC5, UROD, BYSL, GPR3, KCNF1, KRT8, MXD4, GOSR2, MRPL36, MRPS17, TNFRSF10B, NECTIN4, ADGRE5, EEF1AKMT4, RBM38, TNS4, SLC25A19, DPH2,
PHACTR3, SLC25A21, DMWD, TNFAIP8L2-SCNM1, NSUN5, BAG6, ETV4, C3orf52, CYTH2, VGLL3, DDA1, RNF181, SERP1, MT1X, MAGED2, TEAD4, SZRD1, SPANXA2, SCO2, NR4A1, LIN37, SMPD1, RHBDD2, EMILIN2, SPNS1,
IRGM, KRT33B, ZNF296, COMMD5, CD63, MPG, YRDC, TIMCC, DHX37, ULBP2, ATAD3B, TNFAIP1, CNPY2, MON1A, RNASEH2A, BTG1, RNMT, HES7, FDX2, FAU, RABAC1, NR4A3, SIGIRR, LSR, ELOB,
TRMU, DHRS3, BCL2L1, AURKAIP1, TGFA, SLC30A2, SYN1, MUC12, MYCT1, HM13, FDXR, ALOXE3, C11orf96, ZNF780A, FARSA, TP53I11, OCIAD2, RNF227, IFFO1, IL2RB, IGFBP4, ARFGAP1, TUSC2, PPP1R15A, CIAO2B,
APLP1, CRISPLD2, RHPN1, COX5B, PPT2, NOP2, KISS1, NRIP3, PHC2, AK2, COPE, KRT34, ZDHHC24, CCDC9, SACK1H, WDR74, ARHGAP1, RELT, ZNF622, SPANXB1, ESRRA, SERPINE1, C1QTNF12, PSMC4, ING4,
EPAS1, SERINC2, PPP3CA, CCDC134, SOD2, SLC39A4, VPS51, VKORC1, SEC14L3, POLR3D, TPBG, CACNA2D4, MAP1LC3B2, ABCG1, TNPO2, EML2, MT1H, GSTM3, EDF1, MAD1L1, RAET1G, NAT9, GPNMB, RNASE7, SNAPC4,
DEF8, IGFBP7, OXLD1, CIAO1, CHST11, ABCB1, TMEM205, ZNF853, DERL1, HIC2, RGS4, MRPL15, GNL1, PISD, JMJD6, UPP1, BUB1B-PAK6, SGK1, TMEM150A, YIF1A, MRPL55, ACBD3, NUDC, RPL29, HGS,
PRDM1, N4BP3, UBALD1, HCST, ZNF394, DNLZ, PIGQ, DDTL, SELENOM, TEX10, RDH13, ADAM19, SLC16A3, POLR3H, ASL, SPATA12, FLCN, PLEC, PLEKHB2, CORO7-PAM16, IER2, SNRNP70, RHEBL1, RER1, TMED3,
CREB3L4, RGS16, HRAS, DDIT3, SSR4, NADSYN1, ARID3A, HSF1, SIPA1L3, POLR3K, TOR4A, OGFR, MRPL17, KLC3, SYNJ2, CLEC11A, ACP7, RNASEH2C, YDJC, SLCO4A1, PMAIP1, VAMP8, PSMD12, UBIAD1, MRPL40,
SYPL1, RAB35, CD44, C2CD2L, MAP2K3, ELOF1, SLIT2, IL1RAPL1, FAM86B2, MSX1, ZNF571, EGFL7, MAX, SLC20A1, INPP5K, SERPINB8, INSL4, NCBP2AS2, EGFR, MBD3L3, CCND2, SYT5, SKI, CCND1, ATG12,
TSPYL2, BORCS8, TMEM201, AAK1, CD68, SEMA3B, ARC, NDUFS3, CLDN4, CXADR, EIF1, NSMF, VASP, ZFYVE27, FOXK1, AHCYL2, CSTA, ANKRD39, RNF138, SLC25A39, KCNK5, TBX3, ZNF778, RBKS, ATP6V1D,
HPCAL4, C12orf42, SPAG4, DLL3, SLC7A8, CDC123, MEAK7, LINC02762, CA2, MIGA2, TNNI3, HPCAL1, HAGH, SH3PXD2A, JOSD1, TFIP11, ZNF316, CBR3, MIB2, CSRNP1, SPATA2L, CRYM, MCRIP2, TMC6, PARD6B,
RAC2, YKT6, CHST12, EBI3, FGFRL1, SRMS, TWNK, SLC7A2, NANS, PDCD11, SLC25A45, CD59, GALNT18, PSD4, TBC1D10C, CERS1, LGALS8, CLPTM1, CYB561D2, PDK2, IDH3G, TRMT112, TMEM176A, CCNO, NDUFA11,
SUPT5H, DCLK1, PIP4K2C, GEMIN4, LRWD1, BRI3BP, PPP1R16A, PTPN1, SH2D4B, LRRC8A, JMY, SPATA2, FTCD, PLXNA2, NLE1, KCNK6, P4HTM, ORMDL2, MPST, SPRED3, FAM185A, ANKRD1, CSF3, RND3, COLQ,
DVL3, SH3D19, PSMB8, NRP1, MDH2, NPW, ACAA2, STX3, MAP1LC3B, GFOD1, THAP7, WASF2, LAMB3, TLE5, PTPRU, ISOC2, SWI5, COL7A1, SLC2A6, TMEM200B, RRP1B, NPAS1, SLC43A2, NAB2, COASY,
GRWD1, RPUSD2, DPP3, CDC42EP1, TMEM160, DNAAF3, TFEB, ARHGEF2, ANG

Decreased expression (703):
PCLO, CPA4, TPM1, SUN3, CAV1, TMSB4X, CRYAB, PDLIM1, HAPLN1, ACTG1, CTSC, HSPB1, TUBB, TAGLN, STMN1, ANXA2, CCDC167, MAGED1, ACKR3, CYB5A, RPL5, CENPA, HMGB2, DTYMK, LOXL4,
ANXA1, CNN3, NAP1L1, RAB32, BMP5, NONO, KIF20A, SRI, CCDC80, AP1M2, AK5, PFDN1, NUCKS1, NNMT, DDIT4, MT1E, C1orf53, TXNRD2, SYNPO, ID3, FKBP9, PIF1, LOXL1, DCBLD1, PXMP2,
TNNT2, ANXA10, CTNND1, KTN1, NFKBIA, DPH5, BEX2, SVIP, BIRC5, ARHGEF39, EDN2, BMP4, ATP5PO, MRPL48, CDKN2C, TRIM16, JPT1, GNB1, NF2, HNRNPA1, NMU, NDN, GNAS, PCBD1, EIF4G2,
SOX4, MAP1B, ARHGEF40, IGFBP5, RPS4X, WASHC5, SLC7A11, TMEM200C, MAP3K7CL, CCNG1, RIPOR2, HNRNPC, WNT11, BEX3, KRT10, RPL7, HNRNPD, S100A10, GNPAT, GPC6, ERBIN, ALDH3B1, LDHB, NEK6, LAYN,
GPX8, SMIM19, SCMH1, TMEM126A, PLK1, CXCL14, CDKN3, FSTL1, LOX, CALB2, GTF3A, MMP24, PGM1, GPC1, RPS7, KIF4A, SHOC1, TSEN15, RPL34, SSC4D, ZCCHC24, NUDT2, KNSTRN, TNS3, FLII,
DLGAP5, CPNE1, WNT6, CHCHD5, MTUS1, TBCD, CLPTM1L, HDGF, EEF1A2, HNRNPA2B1, DNAJC8, CCNB2, COX7C, LCTL, NFIB, RPL23, LRRN1, TOP2B, RPS27A, S100A4, TROAP, BABAM2, AMIGO2, MN1, KRT80,
LMNB1, SMYD2, C1QTNF2, GSTO2, NBDY, SVBP, TIAM2, ERG28, FRMD5, ANO2, GNAZ, COMMD7, TMEM45A, CDCA8, ZXDB, LHPP, FHL2, RUNX2, MGST3, SGCE, RPL27A, PTPRG, CBX3, SRSF5, TMEM37,
FOXS1, KIF2C, MORN2, LYPD1, TEF, DYSF, RBMS2, VIM, PKIB, GLI2, MYL2, SKA2, DDX17, HDAC3, MXD3, MFN1, HPS4, RBP1, RAP2B, FUCA2, MKI67, COMMD4, DCTN2, NIPSNAP1, PGRMC2,
RPS8, PER3, NCAPD2, COL16A1, IMPA2, TMEM126B, CSDE1, UBE2Q2, IFITM3, SYTL2, PLCE1, PCBP2, HDDC2, SLC12A7, APOLD1, CENPF, RAN, NTM, CUEDC1, SS18, ADGRD1, ETHE1, TMED2, EEF1D, AKIP1,
TMEM14A, MGST1, NSD2, MRFAP1, MYL6, NDUFC1, HRCT1, TIMMDC1, MYH9, ATP5MC2, ANP32B, TPGS2, PAPSS2, SCD, SMC4, HAT1, EPDR1, F2R, GADD45B, CCT5, RPL30, ZNF395, PCCB, HEBP1, NPM1,
RPS16, AMPH, FZD2, UBLCP1, NIPSNAP2, MAGEA8, ITGAE, FBXO9, GXYLT2, PLAC8, CSE1L, KRT17, RPS12, ANXA8L1, NIN, TCF7L2, LNP1, OLA1, TCF7L1, SERTAD4, MELK, BOD1, ANP32A, MSRB2, CKAP2,
MAP3K20, MAGOHB, C8orf88, ARID1A, XRCC6, TRIP10, CUL4B, CDK4, RPS20, XRCC5, DYNLL1, CCDC9B, MICOS10, ECI2, TLN2, STARD8, EPB41L3, CDH2, ARPC1A, FUNDC2, RARRES2, NPRL3, ANXA6, POU2F1, SCARA3,
GPC4, NDUFB5, LMBR1, BCAR1, ATP5F1A, SOAT1, LACTB, DERA, THOC6, CDK18, IP6K2, OSBPL5, RASSF4, ACOT2, NCOA1, HEMK2, KDM1A, ARHGAP11A, ZNF90, BACE2, RPL6, ARID1B, LSM5, KCNH2, CTNNAL1,
CDC20, PDGFRB, CDC42, FADS2, ADH5, HSP90AB1, QKI, EEF1A1, HSP90AA1, DIPK1A, RNF187, AFDN, MYOM2, EDIL3, CFL2, TAF1D, TMEM14B, ST13, IARS2, FANCF, CRTAP, ZNF827, PLEKHG3, ALDH7A1, GPR176,
PTMA, MTERF4, CCDC88A, VDAC3, DHRS4, PKP2, NRDC, ZNF32, WNT5B, CTBP1, PSMD7, FN1, COMMD6, COL1A1, CNDP2, UFSP2, SIAH1, RPS3A, CALD1, YWHAQ, HINT3, NME7, TPT1, TGFB2, TXNRD3,
TCEAL4, RBM3, NPFFR2, PAFAH1B3, RPL4, TMEM230, NDRG3, DEMA1, NEIL3, TRIO, HNRNPK, RAB33B, SNRPA, PSRC1, C22orf39, RPL10A, CCDC85C, DEPP1, FAM20C, PSORS1C1, CHD1L, USP30, USP5, FAM107B, PSAT1,
GLIS2, NSMCE1, XPO1, MRPL33, ERO1A, HERC2, REST, CALM2, GPN1, RPL9, LYRM4, COG5, CNOT7, SNX6, UBE2J1, NCF2, ATP5PB, RHOA, TOMM7, ITGA3, NSA2, EBPL, ZNF608, GRHPR, PDXK,
TUFT1, CEP192, ARMCX3, DEPDC1B, OSMR, RBM14-RBM4, ADGRL2, PPP2R2C, OIP5, ATP5PF, WARS2, JUND, ANAPC11, ARLN, DEPDC1, RAD21, TMEM256, SPA17, PACS1, IFT43, AGGF1, EIF2AK4, C1orf198, LIMCH1, RUFY1,
SOX12, SRR, DEK, HMGB3, OLFML3, RBM5, HDLBP, NRM, TCP1, PAPSS1, DNAJC9, HMGB1, CFH, DAG1, FECH, ZNF467, OSBPL9, RPS6, P4HA2, INTS4, KIF23, RIC1, RPL3, TAF9, AHNAK,
TTC39A, LRRC23, ACO1, PARP2, RNF141, PTPRM, ANXA3, KPNA2, USP22, EIF2S2, SLC25A13, ESYT1, HNRNPH2, LTBP3, METTL4, NUSAP1, URGCP-MRPS24, ZC3H7A, HADH, XPC, HNRNPH1, OXCT1, NAE1, CPOX, TOMM22,
CCDC25, SEC22C, NADK2, SEPTIN2, PCDHB5, RNF103-CHMP3, KDM5B, PIMREG, ILF3, MED11, ARPIN-AP3S2, PRXL2B, MPP7, RIMS3, EIF3E, FOXJ2, OSGIN2, ARL3, GTPBP6, PLCB3, WBP1L, PECR, IRS1, NDUFAB1, TRIM47,
CBX1, CWC27, RAB11FIP4, PBK, LSP1, DMAC2, PEPD, DHODH, SMARCD1, TCP11L1, SPARC, SMAD6, TRIM5, PIR, SEPHS1, PRKD1, PEX2, ATP5MC3, SFPQ, TENM2, CCDC152, ATP5F1C, SHISA9, ABLIM1, ZBED5,
PRKRA, AKT3, HNRNPM, ZNF503, COX18, SRP72, TCAIM, HSD17B4, WSB1, TMED10, ARHGEF17, USP28, MPPE1, SCX, KIF18A, TMPRSS4, TRIP11, EPHB2, NCOR2, ZNF469, PDCD7, POTEF, MTHFD1L, DAZAP1, HCFC1,
CASP4, TYMS, ESPL1, IMMP2L, LDHA, MKS1, GOPC, ZBED3, RNF115, SUMF1, EVL, ETAA1, RNPEP, NUDT13, SLC25A43, CRYZL1, ECHDC1, TRIM4, TPX2, ATP1B1, TBC1D5, HINT1, IFI27L2, SLC6A9, CCNA2,
FAM114A1, UTP20, BRICD5, OSTC, SETMAR, GPR137C, RTL8B, HUWE1, SMARCAL1, STK11IP, ST6GALNAC5, SRSF3, RECK, CDR2, RAB34, NREP, TBL1XR1, CENPH, ADD1, TMEM123, LIMS2, TMEM254, EPB41L2, MBOAT2, NFIA,
GAR1, TECPR1, PRR11, CAP1, TIMP3, SH3BGRL, TRAPPC11, NACA, RPL19, TCERG1, TBC1D12, DNAJC1, CA12, UBE2V2, BCL11B, KRT16, ERGIC3, BEST1, PSMC3, ZDHHC2, PCK2, PCBD2, TENM3, MPHOSPH9, MVD,
DKK3, ATRX, SEM1, SNX5, SPACA9, SNRPG, GLO1, CUX1, MICAL2, CXXC5, MOB3C, FTO, TRIM6-TRIM34, PRPF40B, TTLL1, MAB21L4, NDUFA10, SOCS6, FIGN, RBIS, DNAJC19, GAS2L1, GAPDH, CMSS1, KLHL12,
SNX7, ZCRB1, PTRHD1, PHF21A, RHOBTB1, DSN1, RCAN2, LETMD1, ALMS1, GSTZ1, EXOC4, RACK1, EIF2S3, SLC40A1, NUDCD1, TOPBP1, LMCD1, ERLIN1, COL6A3, ZNF248, BAZ1A, MINDY4, CLCN6, FST, KCNN1,
FGF21, RPLP0, CSTB
